# E17 Myh10L458R L458R Lungs GSE119399 1

Organism: Mus musculus
Source: Enrichr library RNAseq Automatic GEO Signatures Mouse
Set type: genes differentially expressed between conditions of a GEO RNA-seq study

Up-regulated or higher (250):
Gm29094, Ttc14, Rp2, Gtse1, Ska1, Gm42669, Gli1, Cacna1h, Gm37601, Cdc7, Gm12669, mt-Nd2, Mmp16, Zfp729a, Mtcp1, Tle2, Cip2a, Foxm1, Gm3604, Gm13237, Fanca, Zfp708, Gm14410, Itgb8, Mis18bp1,
Hdgfl3, Pdcd5-ps, Ptbp2, Hells, Zfp595, Timm23, GM20721, Mki67, St6gal2, Cdk5rap2, Cnksr2, Ints6l, Ptprb, Hoxb3, Rspo3, Dclk2, Oit3, Cenpe, Gm42715, Gm20532, Ncapg, Smc2, Nopchap1, Nusap1, Lnpk, Washc4,
Sgo1, Lgals1, Zfp101, Frem1, Plppr3, Srek1, Cep55, Rpl30-ps10, Neil3, Arnt2, Stil, Dscc1, Cenpk, Ndc80, Wdhd1, Pcdhgc5, Tyms, Scml2, Ttc6, Dpp10, Ctdspl2, Grk4, Ptpn5, Ccne2, Cenpc1,
Mtf2, Fubp1, Dnm1, Asxl2, 2410002F23Rik, Cntn1, Cenpi, Gm9892, Atad2, Tmem72, Zfp946, Cpsf6, Svep1, Kif11, Knl1, Peg3, Gria3, Zbtb26, Nox4, Zfp26, Kif15, Arhgap20, Arglu1, Lin54, Ddx11,
Pif1, Pde2a, Gm44973, Cep295, Cdca2, Scai, E2f8, Hsd3b2, Gm42927, Sag, Kif18b, Zfp488, Haus6, Chek1, Igdcc4, Uggt2, Gm14411, Kif23, Esco2, Gm10476, Knstrn, Aspm, Galnt2, Gm17132, Gm11839,
Kif20b, Gm12715, Cenpa, Gm17131, Topbp1, Lrrcc1, Lsm3, 2700099C18Rik, Atad5, Gm2026, Depdc1a, Rps6-ps4, 6820431F20Rik, Ctxnd1, Cdca3, Smarca1, Hnrnph1, Dzip3, Taf9, Gm9174, Gm10163, Greb1l, Cenpf, Krit1, Ahcyl,
Ghr, Hjurp, Zfp945, Zfp354c, Slc25a36, Ccl11, Gm11821, Gm45038, Zbtb37, 5730480H06Rik, Fancm, Phgdh, Xntrpc, Pask, Fam76b, Fam135a, Nfat5, Espl1, Lhx6, Kctd18, Adamts18, Phf6, Rai1, Prnd, Nox1,
Nuf2, Polq, Nsl1, Tex9, Brca2, Rps12-ps9, Rad51ap1, Zfp292, Ncapd2, Ccnb1, Ccdc88a, Zfp1008, B4galt2, Guf1, Arhgap33, Gm21244, Chtf18, Zfhx2, Atp11c, Rps16-ps2, Mat2a, Zfp950, Tspan6, Sema3d, Phip,
Shcbp1, Klhl4, Lcorl, Snapc3, AC132444.6, Stab2, Zfp760, Kntc1, G2e3, Atrx, Gm21596, Rif1, Plagl1, Nlgn2, Ccna2, mt-Nd1, Gm13722, Gm13835, Bub1, Gm10146, Cemip, Gm44715, Ankrd10, Ccp110, Tia1,
Hmmr, Gm3373, Zfp711, Zfp207, Col25a1, Aspdh, Gm12960, Gabre, Irs1, Adgrl4, Ptprs, Kifc1, Sfrp2, Gm6483, Zgrf1, Gm14176, BC055324, Spc25, Gm42785, Piga, Rbl1, Pclaf, Gm3752, Neto2

Down-regulated or lower (250):
Kcnj15 Itm2a Adam15 Impdh1 Tgm1 Nedd4l Scnn1a Ddit4 Krt7 Ager Fbxw8 Lcn2 Entrep1 2610028H24Rik H2-K1 Dnai2 Rps12l1 Nbl1 Gsap Gm14445 Gja1 Igfbp6 Vnn1 Ace Atp6v1b2
Gprc5a Atp1a2 Hk1 Xdh Lpcat1 Ankrd37 Myo1c Noxa1 Dbnl Dlk2 Itpk1 Shisa5 Thbd Fasn Cp Ier3 Plpp3 Cdh1 Sftpd Ces1d Npc2 Rin2 Gipc2 AA986860 Rtkn2
Lyz1 Ly6c1 Gramd2a Hp Tspan11 Gadd45g Tsc22d3 Ddr1 Dok4 Gdpd2 Lbp Mab21l4 Atp6v1c2 Lamp3 Krt8 Tmem50b Scd2 Slc29a1 Vnn3 Selenbp1 Elf3 Scd1 Pcx Akap5 Il33
Tnnt2 Irf1 Usp18 Gnmt Slc25a39 Tmem213 Myh6 Alas2 Plac9 Lmo7 Icam1 Arl4c Klf4 Sphk1 Eya2 Timp3 GM20388 Klf9 Krt19 Rtl8a Stat3 Serpinb6b Spint1 Ptp4a3 Trib2
Gsn Rnaset2a Ppl Myo1d Lamc2 Col4a2 Trf Btg2 Ly6e AU021092 Lamb3 Cat Atp6v0a4 Abca3 Msln Sema7a Aqp5 Tnfrsf21 Slco2a1 Pgm2 Scgb1a1 Itga9 Ckm Sftpb Prr15l
Arhgef26 Spink5 Srebf1 Muc1 Myh14 Dag1 Hs2st1 Vcp-rs Rhof Napsa Prss8 Nos2 Niban2 Slc34a2 Cxcl15 Arhgef3 Nherf2 GM28048 Podxl Rab3d Pygl Mrpl23-ps1 Scnn1g Chi3l1 Gm28557
Clic5 Sybu Ppfibp2 Jup Ca4 S100a9 Map6 S1pr1 Prx Cyp2f2 Adora1 Bcam Steap4 C3 Igfbp7 Clic3 Galnt18 S100g Crispld2 Traf1 RP23-325D10.3 Cox5a Ccl20 Fabp5 Ucp2
Fgfbp1 Plekhb2 Rtl8b Spock2 Slc39a4 Cdkn1a Dennd3 Tgm2 Retnla Tinagl1 Fam174b Pltp Akr1c14 Pard6b Sftpa1 Epb41l4b Lgi3 Atp1b1 Abhd17c Dusp3 Acoxl Atp1a1 Cd9 Sftpc Eln
Chchd10 Pdpn Tapbp Rab11fip1 Tspan1 Adamtsl2 Ckmt1 Vat1 Dapk2 Spon1 Pdzd2 Ifitm1 Rab25 Piwil4 Emp2 Tmbim6 Fxyd5 Lgals3 Aqp1 Fkbp5 Lyz2 Anxa3 Cd74 Coxfa4l2 H2-D1
Insig1 Sec14l3 Myl7 Cbr2 Depp1 Klf2 Hc Fdps Ndrg1 Ass1 Ank3 Tspan2 Crip2 Itgb6 Tor3a Hpcal1 Arl4d Ncf1 Rab27a Arhgap45 Gm7336 Ly6a Gm20474 Ryr2 Mt1

Study: GSE119399
